# BRD-K88510285_B675700.cdx_T3M10_6.0_h_0.04_um

Organism: Homo sapiens
Source: Harmonizome dataset LINCS L1000 CMAP Signatures of Differentially Expressed Genes for Small Molecules
Set type: small molecule perturbation
Association: gene-small molecule associations by differential expression of gene following small molecule perturbation
Measurement: gene expression by L1000 assay

Increased expression (83):
1060P11.3, AKR1C1, AKR1C2, ASNS, ATF3, BAG3, CASP7, CCL20, CDKN1A, CEACAM6, CEMIP, CHAC1, CHIC2, CLEC2B, CSRP2, CXCL1, CXCL2, CXCL3, CXCL6, CXCL8, DDIT3, DDIT4, DNAJA1, DNAJB1, DNAJB9,
FA2H, FASTKD5, FZD6, GDF15, GPM6B, HERPUD1, HMOX1, HSPA1A, HSPA5, HSPA6, HSPA8, HSPB1, HSPD1, HSPH1, IER5, IFI27, IFI44L, IGF1R, IL17RB, IL6, IRF7, ISLR, KCTD5, KRT6A, LCN2,
ME1, MECOM, MMP10, NDRG1, NFATC3, NRIP1, PAFAH1B1, PFKFB3, PMAIP1, PPP1R15A, PRG2, PSMD4, PTGS2, PTN, RANBP9, RGS1, RPS11, S100A9, SAT1, SCGB2A1, SERPINH1, SLC7A11, SPRR1A, SPRR1B, SPRR3,
SRGN, STAM, TMEM41B, TMEM97, UBE3C, WSB1, XIST, YWHAE

Decreased expression (86):
ACTB, ADRB2, AK4, ALCAM, AMIGO2, APOD, BIK, CALD1, CAMK2N1, CCNA2, CCND1, CCNF, CD36, CDC25B, CHST2, CITED2, CPS1, CST1, CTSZ, DDX3Y, DENND2D, DKK1, DMD, EBP, EIF1AY,
ELOVL6, ENPP1, EPB41L4B, ERLIN1, F12, FZD7, GSTT1, HADHA, HMGA2, HPGD, IGFBP1, IGFBP3, IRS1, IRS2, KANK1, KDM5D, KIF20A, KRT7, LDOC1, LGALS3, LMNB1, MAP1B, MGLL, MT1G, MT1H,
MYOF, NPTXR, NPY1R, NREP, NT5E, OXTR, PBX3, PIP, PLK1, POSTN, PRPF4, PRR7, RPS4Y1, RRS1, SFRP1, SLC5A6, SORBS1, SORL1, SRPX, SUCLG2, SUV39H1, TBL1X, TFAP2B, TFF1, TLE1,
TMEM158, TMPRSS3, TNC, TNFSF4, TPM2, TRIB2, TUBA1A, TXNIP, USP9Y, ZBTB18, ZNF185
